# PRKACA knockdown 96h A375

Organism: Homo sapiens
Source: Enrichr library L1000 Kinase and GPCR Perturbations
Set type: genes differentially expressed after knockdown, knockout, mutation or overexpression of the named gene
Resource: https://clue.io/

Up-regulated or higher (300):
ACOXL, ADAM22, ADAM7, ADAMTS7, ADGRB2, ADRA1A, AFF1, AGAP2, AGFG2, AHI1, AKAP5, ALDH1L1, ALX4, ANKRD53, ANP32A-IT1, APC2, ARHGDIG, ARHGEF4, ASMT, ASMTL-AS1, ATP2B3, ATP6V0A2, AVPR2, AZGP1P1, BFSP2,
BPNT1, BRSK2, C22orf31, C5AR2, CABP2, CACNA1C, CACNA2D1, CASKIN2, CCAR2, CCDC40, CCT8L2, CDH16, CDH20, CEP192, CERNA1, CHRNA10, CHRNA4, CLCN6, CLCN7, CLSPN, CNGB1, COLEC10, CRACDL, CROCCP3, CRYBA1,
CRYGC, CSNK1G1, CTAGE11P, CYB561, CYP2W1, DAPP1, DBF4B, DCLK2, DELEC1, DGCR6L, DGKQ, DLGAP2, DOCK3, DRD1, DRD3, DRD4, DUSP21, DXO, E2F2, EDA, EFNA2, EHMT2, ELOA2, EMX1, EPHA5,
EXD3, FAABTP, FAAP24, FAM135A, FAM182B, FBXO41, FBXW10B, FBXW4P1, FGF5, FGF8, FLJ13224, FOXL1, FSCN2, FZD9, GAD2, GBX2, GCKR, GCM2, GJA3, GJA9, GLP2R, GLRA1, GNAO1, GNG13, GON4L,
GPR37L1, GPR45, GPR68, GRIP1, GTPBP10, H1-5, H2AC15, H2BC14, H2BC15, H2BC17, H2BC3, H3-4, H4C13, H4C4, H4C7, HCG4B, HCN4, HCRT, HCRTR1, HES2, HEXA-AS1, HNF1A, HOXB8, HOXD9, HTR7,
IDUA, IGLV6-57, IMPG1, JAK3, JPH2, JPH3, KCNB2, KCND3, KCNH6, KCNQ4, KIF24, KISS1, KLHL22, KNL1, L3MBTL1, LAMB4, LATS1, LBX1, LFNG, LILRA5, LLPH, LOC100093698, LOC100287483, LOC100294145, LOC57399,
LPAL2, LPAR2, LRRC1, LRRC14, LY6G6E, MAGIX, MAMLD1, MAP2K5, MAPK4, MAPK8IP3, MASP1, MAST1, MBL1P, MBTD1, MC3R, MGAT3, MIR622, MOS, MRM1, MROH9, MTNR1A, MYO7B, NHLH2, NISCH, NOVA2,
NPBWR2, NPY4R, NR2E3, NRDE2, NRG1, NRIP2, OCM2, OMP, OR2B6, OR2F1, OR3A2, OR7A10, OSBPL2, OSBPL7, PAX3, PCDH11X, PCDHA2, PCDHA5, PCDHA6, PCDHB17P, PCDHGA11, PCDHGB6, PDE6A, PDZD7, PGP,
PHAF1, PIDD1, PITPNM3, PLA2R1, POU3F4, POU4F3, POU6F2, PPP1R37, PPY2P, PRDM8, PRDM9, PRKG1, PRO2964, PTPRR, PURG, PVT1, RAB40A, RAB40AL, RAD21L1, RAD50, RAP1GAP, RAPSN, RASAL2, RBM4B, RCBTB1,
RECQL5, REPS1, RGR, RNF17, RPS23, RPS28, SCN2B, SCN8A, SCO2, SCRT1, SEC14L4, SEMA3D, SERPINA5, SH2D3C, SHANK1, SHH, SLC12A4, SLC18A3, SLC22A13, SLC22A17, SLC2A4, SLC30A4, SLC9A2, SLC9A3, SNTB2,
SOX14, SP3P, SPATA31F2P, SRD5A1, SRPK3, SSTR1, STEAP1, STYK1, SUPT7L, SWAP70, SYT5, TAPT1, TAS2R14, TBC1D29P, TBX1, TCEAL1, TCP10L, TECTA, TEF, TEX12, TEX13A, TIMP1, TLX2, TMEM238L, TONSL,
TPP1, TRBV10-2, TREH, TRMT61A, TRPC2, TSR3, TUBB7P, TULP1, USP49, VENTXP1, VEZT, VN1R1, VSX1, WSCD2, ZNF205-AS1, ZNF224, ZNF407, ZNF44, ZNF440, ZNF613, ZNF696, ZNF771, ZNF80, ZNF81, ZPR1P1

Down-regulated or lower (300):
AAAS, ABCG5, ABRAXAS2, ACRV1, ACSBG2, ACTL7A, ACTL7B, ADAM20, ADAM29, ADAM5, AGO4, AKAP3, ANKRD7, AOC2, APBA1, ARMC8, ARR3, ASPSCR1, ATF7, ATF7IP2, ATG10, ATMIN, ATP5PO, ATP6V1D, AUP1,
AURKA, BAHD1, BMP8B, BORCS6, BTG4, BTRC, C5orf15, CACTIN, CBL, CCDC7, CD44, CDC42EP2, CDKN2D, CDON, CENPO, CEP85, CETN1, CFL1, CHAT, CHM, CHRD, CHRNE, CLOCK, COG4, COPS7B,
CPN1, CST8, CTAGE9, CTC1, CYLC1, CYP2U1, CYTH3, DCAF15, DGCR5, DHX29, DHX8, DISC1, DNA2, DNAJB12, DNAJC13, DNAJC8, DNM2, DOLPP1, DUS2, EBF2, ECT2, EEF1B2, EHMT1, ELOA, ENOX2,
ERCC4, ERMP1, ERO1A, ETFB, EWSR1, EXTL3, EYA3, FAM66D, FASN, FLOT2, FOSL1, FOXE3, FOXN1, FSHR, FURIN, GABRG3, GABRR1, GAN, GAPVD1, GDF11, GEMIN6, GFUS, GGA2, GID4, GIGYF2,
GJD2, GLDC, GLE1, GOLGA1, GPATCH4, GPN3, GPS1, GRIA3, GRK4, GRM7, GSK3A, GTF3C2, HIPK3, HMGXB3, HNRNPUL1, HS3ST3B1, HTR1A, HTT, IFNA17, IFNA21, IFNA7, IFT122, IL22, INPP4A, INPP5J,
ITCH, KCNA4, KCNC2, KDM4D, KIR2DL1, KIR2DL2, KIR2DS5, KRT37, KRT38, KRT76, KRTAP1-3, KRTAP5-9, LARP4B, LDLR, LGALS14, LIMD1, LINC00837, LINC01565, LOC100129250, LOC100507284, LOC441601, LOC730227, LSAMP, LZTS1, MAGEC2,
MAGEC3, MAL, MBTPS2, MCM3AP, MELTF, MLLT10, MLX, MOGAT2, MON2, MPDU1, MYCL, NEUROD4, NFX1, NIPSNAP1, NMT1, NPPA, NR2F6, NR6A1, NRF1, NRP2, NSL1, NUP188, NUP214, NUP88, ODF1,
OR10J1, OR1A1, OR1F2P, OR1G1, OR2S2, OR52A1, OR7A17, OR7C1, OR7E156P, OR7E19P, PA2G4, PAFAH1B2, PARP1, PBK, PCDHB1, PDE7B, PDK1, PDPR, PES1, PFKFB4, PGS1, PHF8, PHTF2, PIGQ, PIK3R4,
PJA2, PLK4, POLDIP3, POLR2A, PPP2R1B, PPP6C, PRAMEF11, PRAMEF12, PREX2, PRKAA2, PRKACA, PRKN, PRSS53, PRUNE1, PSME3, PTPA, PTPN12, PTPN18, PXN, QRICH1, RAB14, RAB3D, RAB7A, RGSL1, RHO,
RMND5B, RNASEL, RPL19, RPL23A, RPL24, RPL3, RPL32, RPL37, RPL41, RPL9, RPLP1, RPS13, RPS20, RPS24, RPS27, RPS3, RPS6, RRH, S100A6, SEMA4F, SEMA6D, SENP5, SF3A1, SF3B3, SHCBP1L,
SLC16A1, SLC18A1, SLC35B1, SLC35F6, SLC39A9, SLC5A5, SLC5A7, SLC6A2, SLC6A6, SMARCD1, SMCP, SMG6, SMURF1, SNAPC3, SOCS7, SRCAP, SSRP1, SSX3, ST6GALNAC4, SYT2, SZRD1, TAAR3P, TAS2R13, THOC5, TMLHE,
TRAP1, TSBP1, TULP2, UBQLN3, UCP3, USP2, USP5, VIM, VPS4A, VTI1B, WDR1, WDR48, WDR59, WNT16, YKT6, ZCCHC4, ZFR2, ZKSCAN3, ZNF197, ZNF208, ZNF24, ZNF764, ZNF839, ZSWIM1, ZZEF1
